Gene set: CPC014 VCAP 24H-gr-239-10.0
Species: Homo sapiens
Database: Enrichr library LINCS L1000 Chem Pert
Set type: genes differentially expressed after treatment with a drug or compound
Resource: https://clue.io/

Up-regulated or higher (74):
ABR CDKL1 JPT2 ISG20L2 DNASE1L3 CFHR4 CAPRIN1 EDEM3 ADCYAP1 PIK3R3 DOCK6 REX1BD CXCL11 PIGB C5 ACTL7B CDKN2A CLEC16A BFSP2 F8 CENPA EXT2 SOS2 SIRT3 CIC
MARS1 CFH MTCL1 ATF7IP DCTN5 CA5BP1 TRAPPC6A CST8 ANKRA2 GCFC2 COL1A2 ACTB GABBR1 APOE AKR1C2 CIB2 DNMT3L OXCT1 TFDP1 ATP2B1 CHRNA4 PKIG EVA1B CCR1 UBE2J1
DAXX C6orf47 CCDC144A ABCC8 RASGRF1 CEBPD PROS1 GPR161 TAOK2 PLS1 ASB8 APBB2 DPM2 BLCAP RPS16 CHIC2 NPRL3 DNAJC12 ADH5 CYP2R1 GNAT1 ZC3H7B ALDH1A2 ME2

Down-regulated or lower (56):
ADGRE3 AHSG AKT1 ALDH18A1 AMBRA1 AP2B1 APRT ARF1 ATP8B2 B3GALT4 C19orf53 CDC25A CDKN2D CETN3 CHMP6 CHRNA2 CLK4 CNOT4 CRISP3 CRK CRY2 CTTN DCAF11 DPY19L2P2 DUSP3
ECPAS EPS8 FEZ2 FOLH1 HAUS6 HAUS7 HGF HLA-DRA HSPG2 HTR3A ITGA2B JADE2 KIR2DS5 KNOP1 MAPRE3 MMP1 PMP22 PSMG1 RBM6 REEP5 RPL39L RRP12 SHB SMNDC1 SPTAN1
TADA3 TGFBR2 TNFRSF25 TPD52L2 TRAPPC13 TSLIG2
